Sciatic Krox20 Post Natal GSE107401 1
Mus musculus, Enrichr library RNAseq Automatic GEO Signatures Mouse

Study: GSE107401
Set type: genes differentially expressed between conditions of a GEO RNA-seq study

Up-regulated or higher (250):
B4galnt3 Tafa5 Gpr37 Marcksl1 Gm6158 Tacc3 Racgap1 Piwil2 Jpt1 Rpl37 Rpl13a Snrnp40 Ncapd2 Id2 Knstrn Efna2 Rpl35 Gm16042 Alyref Mybbp1a Snrpd1 Cdkn1c Tnfrsf12a Sinhcaf Nhp2
Nolc1 Sox4 Mmp16 Rpl8 Clvs1 Dpy19l1 Gar1 Kif2c Fbl Hmga2 Prss12 Ube2s Rrm2 Sema3g Farsa Specc1 Dynlt1c Rpl7l1 Kcna6 Pbk Rpl36al Traf4 Serinc5 Rbmx Rnaset2b
Gm5641 Slc24a3 Ccnd3 Gria2 Fbln5 Hnrnpa1 Insc Bcl7a Sox5 Birc5 Chsy3 Bysl Cnpy4 Kti12 Rpl34 Gpatch4 Galnt6 Egfl8 Cryl1 Rnaseh2b Ddx39b Tmc7 Col16a1 Serpine2 Ckap2
Cotl1 Cdk4 Pde7b Gm10275 Srgap1 Mad2l1 Sec11a Aurkb Atp10b Fjx1 Rcc2 Tmem132a Nceh1 Fbxo7 Pnn Gtf2h1 Zfp618 Sh3gl3 Afap1l2 Snd1 Lmnb1 Snrnp70 Impdh2 Igf2bp2 Rbm38
Hnrnpab Tyrp1 Zdbf2 Zfp516 Ss18 Nob1 Rad54l2 Pimreg Egr3 Sorcs2 Cnot3 Dnph1 Polr1a Nme4 Col18a1 Cenpa Ttyh2 Ube2c Gria4 Fosl2 Col27a1 Eef1g Rps8 Plekho1 Pclaf
Hmgb2 Src Nr4a1 Usp36 Smim5 Prmt1 Rpl27-ps3 Mex3a Cdc25c 2610318N02Rik Tamalin Tenm3 Zfp428 Rassf1 Zfas1 Erf Ubl3 Trim28 Cilk1 Tmem198b Ppp1r14b Bin3 Map4k4 Cdk1 Ect2
Pnpt1 Ntm Shtn1 Mcam Lhfpl2 Rplp1 Ppt2 Ppp1r14c Trat1 Mbd4 Dab1 Ednrb Proser2 Snrpa1 Eef1b2 Spc24 Cpm Nt5dc2 Dusp4 Tmprss5 Ncaph Galnt3 Grm1 Rps6 Mcm7
Atf3 Gnl3 Epb41l4b Ccnl1 Ezr Ceacam1 Ncam1 Ptprd Nek2 Prr11 Me2 Ppih Trim25 Tle3 Slc25a5 Mamdc2 Sfpq Pes1 Ppan Atad3a Maml3 Nav2 Eif4a1 Klhl5 Ddb1
U2af1 Itgb3 Fhod3 Pou3f1 Lmna Pde8a Vxn Erbb3 F5 Noc4l Cdc20 Piwil4 Rps28 Pa2g4 Gadd45b Epha5 Vps37b Tpx2 Midn A930009A15Rik Tril Rcc1 Ptma Bzw2 Olfml2a
Arrdc4 Gbp8 Kcnj10 Dennd2a Eif4a3 Slc7a6 Csrp2 Dnai2 Ccnd1 Lurap1l Psrc1 Tbx2 Rap2a Dynlt1f Igsf11 Naa10 Slain1 Scube1 Cdca8 Tardbp Rps9 Noc2l Hps5 Mthfd1l Foxd3

Down-regulated or lower (250):
2310022B05Rik, Aacs, Acss2, Adamtsl5, Aif1l, Akt3, Aldh1l1, Als2, Ankfn1, Ankrd33b, Arhgap31, Arhgef37, Arxes1, Atp1a2, Atp8a1, Atxn1, Azin1, B4galt6, Bmp7, Ca14, Cadm3, Camk2b, Capn2, Caskin2, Cat,
Cav2, Cavin3, Ccer2, Ccser2, Cd9, Chdh, Chml, Chn2, Chp2, Chst2, Cmbl, Cmtm4, Cntf, Cpeb2, Cpne5, Crebl2, Ctnna3, Cyp51, D430019H16Rik, D430041D05Rik, Dclk3, Ddn, Dhcr24, Disp1, Dnaja4,
Dnajb14, Drp2, Dusp14, Dusp15, Dusp18, Ecscr, Efcc1, Efhd1, Ell2, Elovl6, Elovl7, Emid1, Emp2, Epha6, Ephb6, Erg28, Extl1, Fa2h, Fads1, Fads2, Fam178b, Fam234a, Fdft1, Fdps, Fgf4,
Flnb, Fmn2, Foxi2, Frmd3, Fry, Frzb, Fut8, Fzd3, Gatm, Gca, Gldn, Gna12, Gpm6a, Gprc5b, H2-DMa, H2-DMb1, Hecw2, Hepacam, Hid1, Hipk2, Hmgcr, Hmgcs1, Hsd17b7, Hspa4l, Idi1,
Ifi202b, Il16, Il17rb, Insig1, Iqsec1, Itgb5, Itpkb, Itprid2, Kazn, Kcna2, Kcnk1, Kctd11, Kif13b, Kitl, Ldlr, Lox, Lrrk2, Lrtm2, Lss, Lurap1, Magi2, Maoa, Mapk8ip1, Mboat1, Mfap3l,
Mfsd2a, Mgat3, Mindy2, Mme, Mob3b, Mpv17l, Mpz, Mras, Msmo1, Mt3, Mvd, Mycl, Myo1b, Myo1d, Myo9a, Myrfl, Nab1, Ncmap, Ndp, Ndrg1, Nek1, Nfasc, Nherf2, Nr4a2, Nsdhl,
Odc1, Ogn, Ophn1, Osbpl1a, P2ry2, Pacs2, Pank3, Pag1, Paqr7, Pard6b, Pcsk6, Pcyt1b, Pea15a, Peds1, Pip4k2a, Plaat3, Plcb1, Ccn3, Pmp2, Pmvk, Ppm1l, Ppp1r9a, Mbp, Prickle2, Prkca,
Prr15, Prrg3, Prx, Ptpdc1, Ptpre, Ptprt, Pmp22, Rab8b, Radil, Rap1gds1, Rdh11, Rimklb, Rnf13, S100b, Sc5d, Scd2, Scrn1, Sdk2, Sec14l5, Selenop, Sema5a, Sema6c, Septin3, Serhl, Serpind1,
Setd7, Sft2d2, Sgpp1, Shc4, Shroom3, Slamf9, Slc20a2, Slc25a1, Slc25a13, Slc36a2, Slc41a2, Slc6a1, Slc72a1, Slc7a2, Slc9d1, Slco3a1, Acat2, Sowahc, Sphkap, Sptb, Sptlc2, Sqle, Srd5a1, St6gal1, St8sia5,
Ston1, Swap70, Syna, Syne3, Tanc2, Tbxa2r, Me1, Tesk2, Tgfa, Tlcd3a, Tlcd4, Tm6sf1, Tm7sf2, Tmcc3, Tmem229a, Tmem38a, Tmem40, Ugt8a, Usp32, Usp6nl, Utrn, Vit, Wdfy2, Wdr17, Zfyve19
